Organism: Mus musculus
Source: Enrichr library RNAseq Automatic GEO Signatures Mouse
Set type: genes differentially expressed between conditions of a GEO RNA-seq study

Up-regulated or higher (250):
Abca1, Abca6, Abca8a, Abca8b, Abhd5, Acad12, Acadsb, Aff4, Aftph, Akap11, Akap6, Aldh6a1, Ankrd1, Ankrd12, Ankrd28, Anp32e, Aox3, Appl1, Arfgef1, Arhgap5, Asb15, Atp11c, Atp2c1, BC003331, BC023105,
Bmp2k, Bmpr1b, Bpnt2, Btaf1, Calm1, Cbfb, Ccdc158, Cd209f, Cdv3, Cept1, Ces1d, Ces1e, Cfap300, Cfh, Chmp1b2, Clcn3, Clmp, Cnep1r1, Coch, Cpa3, Cpeb1, Cpeb4, Crebl2, Crebrf, Crim1,
Csgalnact2, Ctsc, Cyld, D430041D05Rik, Dcn, Dctn4, Ddit4l, Ddx6, Dhtkd1, Dicer1, Dipk1a, Dkk3, Dlg1, Dnajc10, Dpp4, Dpy19l4, Dynll2, E2f3, Ebag9, Efemp1, Enpp5, Epb41l4b, Erbin, Ercc6l2, Esrrg,
Evi5, Eya4, Fam98b, Fbxl17, Fbxl3, Fbxl4, Fbxl5, Fgfbp3, Fmnl2, Fndc3a, Fnip1, Fut8, Ggh, Ginm1, Gm15446, Gm15459, Gm19065, Gm4841, Gm4861, Gm5100, Gm5575, Gm6733, Gm7809, Gpx3, Hdac4,
Heatr5a, Heca, Hnrnpd, Hook1, Hpgd, Hsd11b1, Htatip2, Ide, Ighg2c, Iigp1, Ints8, Itpr1, Kcnq5, Kdm7a, Kpna4, Krcc1, L2hgdh, Lair1, Lats1, Lonrf1, Maob, Map3k7, Mcpt4, Mef2a, Mga,
Mib1, Mllt11, Mmd, Mr1, Mrgprb1, Ms4a4d, Mtdh, Myoc, Nadk2, Nap1l1, Nek7, Nfatc3, Nhs, Nipa1, Nkain1, Nudcd1, Nudt4, Ociad2, Oga, Ogt, Ostn, Oxr1, Pcdh20, Pcdhgb8, Phf20l1,
Pias2, Pik3ca, Pja2, Pla1a, Pla2g7, Plau, Plekhb1, Ppfibp1, Ppm1k, Prss55, Psd3, Ptgr3, Lars1, Pum2, Rab4a, Rabep1, Ralgapb, Rasd2, Rhobtb1, Rhpn2, Rictor, Rmnd5a, Rnf128, Rnf13, Rora,
Rprd1a, Rrm2b, Rsbn1l, Samd8, Sec23a, Selenop, Senp6, Slc25a36, Slc60a1, Slf1, Smim10l1, Snx10, Snx13, Snx27, Snx5, Snx8, Sos1, Sos2, Spag9, Spopl, Spred3, St3gal6, Stard4, Stau2, Strn3,
Synm, Sypl1, Tab2, Tab3, Tbc1d4, Tbc1d8b, Tcea1, Me1, Tdrkh, Tead1, Tfb2m, Tiam1, Tirap, Tlk1, Tm2d1, Tmem170b, Tmem72, Tmtc1, Tnfrsf23, Trappc6b, Trim12c, Ttc23, Twsg1, Ubl3, Ubr1,
Ubr3, Ubr5, Ubxn2a, Unc13c, Usp24, Usp34, Utp14b, Vps13a, Wnk1, Wnk3, Wwp1, Zbtb37, Zc3h12c, Zfp148, Zfp26, Zfp286, Zfp326, Zfp367, Zfp62, Zfp652, Zfp868, Zfp91, Zfp960, Zhx1, Zmym2

Down-regulated or lower (250):
Actn1, Hepacam, Gpt, Asb13, Lmod2, Lzts2, Gpi1, Gm5523, Usp2, Camta1, Coro6, Helz2, Col20a1, Prdm11, Mag, Prima1, Inf2, Gm14148, Lmod3, Mapkbp1, Cadm4, Gldn, Rapgef3, Apex2, Aldh7a1,
Jup, Dnmt3a, Pkn1, Qdpr, Rasl11b, Rmnd1, Per1, Kif1a, Wdr46, Zfp691, Puf60, Tmem88, Mlf1, Tinagl1, Kcna5, Dctd, Mal, Pola2, Wfdc1, Dpp3, Ablim2, Plp1, Hr, Map3k6, Kank4,
Zfand2a, Tnc, Shank3, Hspa2, Itgb4, Mfap3l, Eps8l2, Slc7a1, Gm8956, Arrdc2, Usp54, Acta1, Vps33b, Cilp2, Use1, Hspa8, Mn1, Anks1, Tns2, Acta2, Pllp, Mocs1, Ercc5, Mdm2, Gm9949,
Apobec2, Dvl3, Plxnb1, Faap100, Tagln, Hspb7, Gm2445, Upb1, Lrp3, Pear1, Gm14735, Nr4a1, Tnfrsf21, Abi3, Synj2, Kcna6, Ank2, Zfp366, Erbb3, Aatk, Col2a1, Dot1l, Gm37601, Gm8492, Gm9761,
Gpd1, Ip6k3, Adam11, Lmna, Prx, Zmiz1, Gapdh, Dhrs7c, Vipr2, Togaram2, Hspa1a, Ticam1, Snx12, P3h2, Gm42718, Notch4, Sdc1, Lars2, Mpz, Anln, Rab15, Scarb1, Gm7251, Nab1, Kcnc1,
Bgn, Emid1, Ccm2l, Slc4a8, Kcnn2, Dhh, B3gnt3, Mfap4, Eln, Acd, Ccdc28b, Pmp22, Syt15, Slc25a25, S100b, Rcl1, Mcf2l, Myh9, Fez1, Abcb6, Nrep, Terf2ip, Dnaaf5, Egfl8, Rbm22,
Plvap, Cav3, Ndrg1, Dmpk, Plekha4, Slc35e4, Dpp10, Proser3, Arap3, Zbtb20, Xpnpep1, Ak1, Rasgef1c, Klf9, Inha, Got2, Epas1, Tspyl5, Oxa1l, Ttbk1, Ctxn3, Tead3, Gm15833, Actn2, Smco1,
Cldn19, Eng, Gucd1, Vat1l, Tcf25, Syt12, Ptx4, Mbp, Cyb5r3, Dock6, Plxnb3, Nfasc, Kctd3, Zfp276, Fyco1, Kmt5c, Mcrs1, Ltbp4, Col11a1, Gemin4, Eif3s6-ps4, Myh11, Piezo1, Sipa1l2, Pim3,
Kmt5a, Gjc3, Klhdc3, Map2k3, 1810055G02Rik, Gm3222, Sox10, Lrp11, Ap2m1, Kxd1, Prickle3, Hacd1, Clcn2, Ceacam1, Supt7l, Ece1, Babam1, Myl9, Actn4, Atp13a1, Smtn, Carm1, Gm2308, Myoz2, Bcam,
Tob2, Abhd11, Pgap4, Ilk, Wbp1l, Vmn1r65, Alas1, Lims2, Def8, Ca8, Scube2, Mylk, Rin3, Mlxipl, Fa2h, Gm8756, Mfsd6, Sntb1, Cox15, Arpp21, Tspan18, Man2a2, Nrbp2, Atp13a2, Ppp1r12c

Set: Glucocorticoid Coordinates Myofiber-Selective Networks GSE142796 1
Study: GSE142796
